Organism: Homo sapiens
Source: Harmonizome dataset Tahoe Therapeutics Tahoe 100M Perturbation Atlas
Set type: drug perturbation
Association: gene-drug perturbation associations by differential expression of gene following drug perturbation
Measurement: gene expression by RNA-seq

Increased expression (100):
- ZFAND3 (zinc finger AN1-type containing 3)
- PLOD2 (procollagen-lysine,2-oxoglutarate 5-dioxygenase 2)
- TPD52 (tumor protein D52)
- RBM39 (RNA binding motif protein 39)
- HSPA5 (heat shock protein family A (Hsp70) member 5)
- FTH1 (ferritin heavy chain 1)
- USP3 (ubiquitin specific peptidase 3)
- PPP2R2A (protein phosphatase 2 regulatory subunit Balpha)
- ZNF292 (zinc finger protein 292)
- WAC (WW domain containing adaptor with coiled-coil)
- APP (amyloid beta precursor protein)
- MLLT10 (MLLT10 histone lysine methyltransferase DOT1L cofactor)
- CRIM1 (cysteine rich transmembrane BMP regulator 1)
- ARIH1 (ariadne RBR E3 ubiquitin protein ligase 1)
- ERO1A (endoplasmic reticulum oxidoreductase 1 alpha)
- MACF1 (microtubule actin crosslinking factor 1)
- RICTOR (RPTOR independent companion of MTOR complex 2)
- TRIO (trio Rho guanine nucleotide exchange factor)
- UBR5 (ubiquitin protein ligase E3 component n-recognin 5)
- SOD2 (superoxide dismutase 2)
- NCKAP1 (NCK associated protein 1)
- PUM1 (pumilio RNA binding family member 1)
- TM4SF1 (transmembrane 4 L six family member 1)
- PARD3 (par-3 family cell polarity regulator)
- RAB1A (RAB1A, member RAS oncogene family)
- SPAG9 (sperm associated antigen 9)
- KDM3A (lysine demethylase 3A)
- RPS4Y1 (ribosomal protein S4 Y-linked 1)
- DYRK1A (dual specificity tyrosine phosphorylation regulated kinase 1A)
- MARCHF6 (membrane associated ring-CH-type finger 6)
- RNF145 (ring finger protein 145)
- EEF2 (eukaryotic translation elongation factor 2)
- EIF1 (eukaryotic translation initiation factor 1)
- FMNL2 (formin like 2)
- WDR43 (WD repeat domain 43)
- RBM25 (RNA binding motif protein 25)
- FNDC3B (fibronectin type III domain containing 3B)
- PSMD14 (proteasome 26S subunit, non-ATPase 14)
- FNBP1L (formin binding protein 1 like)
- PUM2 (pumilio RNA binding family member 2)
- ELL2 (elongation factor for RNA polymerase II 2)
- SMURF2 (SMAD specific E3 ubiquitin protein ligase 2)
- PTK2 (protein tyrosine kinase 2)
- MAP4K5 (mitogen-activated protein kinase kinase kinase kinase 5)
- PPP2R5E (protein phosphatase 2 regulatory subunit B'epsilon)
- ABI1 (abl interactor 1)
- NPM1 (nucleophosmin 1)
- NOP58 (NOP58 ribonucleoprotein)
- CXCL8 (C-X-C motif chemokine ligand 8)
- MKLN1 (muskelin 1)
- TFG (trafficking from ER to golgi regulator)
- PABPC1 (poly(A) binding protein cytoplasmic 1)
- HSPA8 (heat shock protein family A (Hsp70) member 8)
- AHNAK (AHNAK nucleoprotein)
- HIF1A (hypoxia inducible factor 1 subunit alpha)
- UGCG (UDP-glucose ceramide glucosyltransferase)
- NEK7 (NIMA related kinase 7)
- SIK3 (SIK family kinase 3)
- TRA2A (transformer 2 alpha homolog)
- KMT2E (lysine methyltransferase 2E (inactive))
- MATR3 (matrin 3)
- YME1L1 (YME1 like 1 ATPase)
- CTNNB1 (catenin beta 1)
- EEF1A1 (eukaryotic translation elongation factor 1 alpha 1)
- ADAM17 (ADAM metallopeptidase domain 17)
- CYRIB (CYFIP related Rac1 interactor B)
- CCNL1 (cyclin L1)
- ZNF207 (zinc finger protein 207)
- HELZ (helicase with zinc finger)
- IFRD1 (interferon related developmental regulator 1)
- HSP90AB1 (heat shock protein 90 alpha family class B member 1)
- RTN4 (reticulon 4)
- EIF4A2 (eukaryotic translation initiation factor 4A2)
- AP2B1 (adaptor related protein complex 2 subunit beta 1)
- ANKRD11 (ankyrin repeat domain 11)
- GRAMD1B (GRAM domain containing 1B)
- JAK1 (Janus kinase 1)
- CNOT6L (CCR4-NOT transcription complex subunit 6 like)
- TBL1XR1 (TBL1X/Y related 1)
- NUP58 (nucleoporin 58)
- QKI (QKI, KH domain containing RNA binding)
- NAP1L1 (nucleosome assembly protein 1 like 1)
- SPTBN1 (spectrin beta, non-erythrocytic 1)
- ADAM9 (ADAM metallopeptidase domain 9)
- RBPJ (recombination signal binding protein for immunoglobulin kappa J region)
- ARID4B (AT-rich interaction domain 4B)
- AKAP12 (A-kinase anchoring protein 12)
- CDC73 (cell division cycle 73)
- NAMPT (nicotinamide phosphoribosyltransferase)
- FXR1 (FMR1 autosomal homolog 1)
- PPP3CA (protein phosphatase 3 catalytic subunit alpha)
- FAM107B (family with sequence similarity 107 member B)
- ABL2 (ABL proto-oncogene 2, non-receptor tyrosine kinase)
- SLC2A3 (solute carrier family 2 member 3)
- SLMAP (sarcolemma associated protein)
- TLK1 (tousled like kinase 1)
- PCBP2 (poly(rC) binding protein 2)
- ERRFI1 (ERBB receptor feedback inhibitor 1)
- AKAP13 (A-kinase anchoring protein 13)
- RAD21 (RAD21 cohesin complex component)

Decreased expression (100):
- GAPDH (glyceraldehyde-3-phosphate dehydrogenase)
- MT2A (metallothionein 2A)
- EGR1 (early growth response 1)
- PITPNC1 (phosphatidylinositol transfer protein cytoplasmic 1)
- THSD4 (thrombospondin type 1 domain containing 4)
- EGFR (epidermal growth factor receptor)
- IGF2 (insulin like growth factor 2)
- CMIP (c-Maf inducing protein)
- TPM4 (tropomyosin 4)
- TMSB10 (thymosin beta 10)
- BICC1 (BicC family RNA binding protein 1)
- ACTG1 (actin gamma 1)
- LDHA (lactate dehydrogenase A)
- VIM (vimentin)
- SHANK2 (SH3 and multiple ankyrin repeat domains 2)
- HSP90AA1 (heat shock protein 90 alpha family class A member 1)
- NEGR1 (neuronal growth regulator 1)
- TPM1 (tropomyosin 1)
- DOCK5 (dedicator of cytokinesis 5)
- POTEF (POTE ankyrin domain family member F)
- TFPI (tissue factor pathway inhibitor)
- ZBTB20 (zinc finger and BTB domain containing 20)
- IGFBP4 (insulin like growth factor binding protein 4)
- VCL (vinculin)
- EFNA5 (ephrin A5)
- SLC38A2 (solute carrier family 38 member 2)
- PDE4D (phosphodiesterase 4D)
- SMOC1 (SPARC related modular calcium binding 1)
- MTHFD1L (methylenetetrahydrofolate dehydrogenase (NADP+ dependent) 1 like)
- SRGAP1 (SLIT-ROBO Rho GTPase activating protein 1)
- EHBP1 (EH domain binding protein 1)
- IGFBP3 (insulin like growth factor binding protein 3)
- RASAL2 (RAS protein activator like 2)
- KYNU (kynureninase)
- OSMR (oncostatin M receptor)
- USP34 (ubiquitin specific peptidase 34)
- HMGA2 (high mobility group AT-hook 2)
- ARHGEF28 (Rho guanine nucleotide exchange factor 28)
- NQO1 (NAD(P)H quinone dehydrogenase 1)
- BICD1 (BICD cargo adaptor 1)
- ACTN1 (actinin alpha 1)
- PKM (pyruvate kinase M1/2)
- NTN4 (netrin 4)
- FTL (ferritin light chain)
- S100A6 (S100 calcium binding protein A6)
- PM20D1 (peptidase M20 domain containing 1)
- HMGA1 (high mobility group AT-hook 1)
- GLIS3 (GLIS family zinc finger 3)
- HDAC9 (histone deacetylase 9)
- SLC35F3 (solute carrier family 35 member F3)
- UTRN (utrophin)
- SVIL (supervillin)
- DST (dystonin)
- MAML3 (mastermind like transcriptional coactivator 3)
- MSRB3 (methionine sulfoxide reductase B3)
- AGAP1 (ArfGAP with GTPase domain, ankyrin repeat and PH domain 1)
- PDLIM5 (PDZ and LIM domain 5)
- NAV3 (neuron navigator 3)
- MAP3K20 (mitogen-activated protein kinase kinase kinase 20)
- SYNE2 (spectrin repeat containing nuclear envelope protein 2)
- RSU1 (Ras suppressor protein 1)
- TGM2 (transglutaminase 2)
- BPTF (bromodomain PHD finger transcription factor)
- TTC28 (tetratricopeptide repeat domain 28)
- BASP1 (brain abundant membrane attached signal protein 1)
- TNS3 (tensin 3)
- SKIL (SKI like proto-oncogene)
- P3H2 (prolyl 3-hydroxylase 2)
- EDIL3 (EGF like and discoidin domains 3)
- CALD1 (caldesmon 1)
- SETX (senataxin)
- DHRSX (dehydrogenase/reductase X-linked)
- TAS2R14 (taste 2 receptor member 14)
- HERC4 (HECT and RLD domain containing E3 ubiquitin protein ligase 4)
- THBS1 (thrombospondin 1)
- PRKCA (protein kinase C alpha)
- EIF4G3 (eukaryotic translation initiation factor 4 gamma 3)
- ATM (ATM serine/threonine kinase)
- FOXP1 (forkhead box P1)
- PFN1 (profilin 1)
- KAT6B (lysine acetyltransferase 6B)
- MFF (mitochondrial fission factor)
- ZNF644 (zinc finger protein 644)
- ANTXR1 (ANTXR cell adhesion molecule 1)
- SCD (stearoyl-CoA desaturase)
- PCNX4 (pecanex 4)
- KLF6 (KLF transcription factor 6)
- ARPC2 (actin related protein 2/3 complex subunit 2)
- KCNMA1 (potassium calcium-activated channel subfamily M alpha 1)
- PATJ (PATJ crumbs cell polarity complex component)
- RAB31 (RAB31, member RAS oncogene family)
- CUX1 (cut like homeobox 1)
- LIMA1 (LIM domain and actin binding 1)
- MYO1E (myosin IE)
- PHLDB2 (pleckstrin homology like domain family B member 2)
- TRIP11 (thyroid hormone receptor interactor 11)
- INPP4B (inositol polyphosphate-4-phosphatase type II B)
- GBE1 (1,4-alpha-glucan branching enzyme 1)
- NNMT (nicotinamide N-methyltransferase)
- NLK (nemo like kinase)

Gene set: Lonafarnib_NCI-H2030
Lonafarnib perturbation in NCI-H2030 cell line (Tahoe Therapeutics)
